UBTFL1
Homo sapiens, CM4AI KOLF21J CRISPRi Gene Perturbation Atlas, Harmonizome

Up-regulated genes (190):
ALDH3A1, ALDH5A1, ASB15, ASCL4, ASPA, ATOH8, ATP1A4, AVPR1B, BNC1, C10orf71, C21orf140, C2orf42, C3AR1, C7orf33, C9orf152, CALHM1, CALM1, CALML5, CCN6, CD33, CDRT15L2, CEACAM16, CEACAM21, CEP295NL, CFAP263,
CFAP97D2, CFC1, CHD7, CHRNA2, CLEC3A, COXFA4L3, CPN2, CUX1, CXorf49C, CYLC1, DCT, DDN, DIO3, DMTN, DNAJB12, DOCK2, DPH1, DUOX2, EFCAB3, EFCC1, ELOVL2, ELOVL3, ELP1, EPHX3, ERFL,
EXOSC2, F5, FABP12, FAM209A, FBXO39, FGF17, FMNL3, FOLR2, FOXF1, FOXN4, FRS2, FUT3, GALNT5, GDF6, GPD1, GPM6B, GPR149, GPR50, GPR6, GPRC5D, H2AC15, H2BW2, HEY1, HLA-DQB2, HLX,
IL12RB1, IL17F, IL19, IL22RA1, IL4, IL4I1, IL9R, ISCU, ITGAX, JAML, KCNJ16, KCNV1, KIAA1755, KLHL1, KLK11, KLRK1, LAD1, LARS1, LITAFD, LRRC25, LTBR, LY6G6D, MACROH2A1, METTL8, MMP12,
MNX1, MRC1, MS4A3, MTNR1B, MYF5, MYOC, MYOZ2, MYOZ3, NKX2-4, NLRP6, NR1H4, NSUN2, NUP214, NUTM2A, OGFOD1, OR52A5, OTC, PACRG, PDE11A, PDGFRB, PGAM4, PGR, PHACTR3, PHGDH, PRB1,
PRDM13, PRR23A, PSMG2, PTGER1, RAB7B, RAET1E, RALBP1, RANBP3L, RGS9BP, RHBDL2, RLBP1, RNF224, S100A3, SEPTIN4, SERPINB5, SERPINC1, SERTM2, SETSIP, SFTPA1, SHCBP1L, SLC12A3, SLC25A31, SLC28A2, SLC2A7, SLC32A1,
SLC6A2, SLFN14, SLTM, SMIM19, SMUG1, SPO11, SRARP, SREK1, STAP1, SULT6B1, SUPT20HL2, SYNGR4, TAF9B, TAGAP, TCP11, TCP11X2, TEX19, TMEM203, TMEM236, TMPRSS11A, TMPRSS13, TRIM29, TRPV5, TSHZ1, TSPAN10,
TTR, UBE2Z, UGT2B11, VWA3A, VWA5B2, ZAR1, ZNF136, ZNF221, ZNF274, ZNF433, ZNF562, ZNF69, ZNRF1, ZSCAN16, ZSCAN5B
